ERK5-IN-2_A-427
Homo sapiens, Harmonizome dataset Tahoe Therapeutics Tahoe 100M Perturbation Atlas

ERK5-IN-2 perturbation in A-427 cell line (Tahoe Therapeutics)

Set type: drug perturbation
Association: gene-drug perturbation associations by differential expression of gene following drug perturbation
Measurement: gene expression by RNA-seq

Increased expression (100):
SCD, HMGA2, RAB7A, SEMA3A, SEMA3C, GAPDH, ASPH, HSP90AB1, TMSB10, ACTG1, DCBLD2, PCDH7, RRM2, PPP6R3, ADIPOR2, EEF2, YAP1, RPS12, EGR1, INTS6, SERPINB2, TAS2R14, HSP90AA1, CUBN, PITPNC1,
TRIO, HIVEP2, MMP12, EEF1A1, HSPA8, PTMA, RPS23, MACF1, PGK1, RPS8, NPM1, TPT1, DPYD, RPL37A, RPS3, RPL23, FTL, ZSWIM6, ITGB1, CMIP, EIF4G3, LDHA, MSRB3, LRRTM4, MARCHF4,
ANKS1B, HERC4, JMJD1C, AGAP1, CALR, DST, MYL6, HUWE1, EHBP1, VIM, ZNF638, ASH1L, DDX5, NHSL1, RPL31, PDE4D, AKAP12, RPS27A, IPO7, KCNQ5, CSNK1A1, HDLBP, NAV3, TPM3, TFPI,
RPL3, DENND5A, ARIH1, RPS29, MTAP, ERC1, RAN, DYNC1H1, LPP, ENO1, CUX1, LRRC23, SLC7A11, UBR4, EIF1, NPC1, ARID1B, MKI67, KDM4C, LRMDA, RPS13, RPS6, FNIP1, BIRC3, DOCK1

Decreased expression (100):
SLC2A3, SLC38A2, PABPC1, MGAT4C, MDM2, HSP90B1, CXADR, XPO1, GARS1, YBX3, TOP2A, NUCKS1, CELF2, NEK7, EGLN1, ARL6IP1, CARD16, ZFR, AREG, CRISPLD1, ZNF292, CCNL1, BIRC6, TAF1D, DKK1,
EDN1, NCOR1, PFN1, SLC25A36, OXR1, H1-0, NKTR, CPOX, ARHGAP12, RBPJ, TXNRD1, U2SURP, TNPO1, RBM25, NPEPPS, ATP11B, PRKCI, SF3B2, RPLP0, CHD1, MED13L, CDC42SE2, KLHL24, ZMYM2, FAR1,
PCNP, NEMF, TMEM41B, PNN, THOC1, REPS1, RBMX, SMARCC2, HLTF, UBA6, MAP3K2, IL6ST, FOXN2, ELF2, SINHCAF, IPMK, MIS18BP1, TMEM47, CDK19, BLTP1, MATR3, EPRS1, FXR1, USP3, RNF13,
RNF145, TBC1D32, OGA, ROCK2, CDK17, HSPA5, AHNAK, STYK1, RBM27, BRWD1, CSMD1, RAD21, TCERG1, MPG, SMAD5, RHOT1, TFDP2, SEPTIN7, TRIM33, VAPA, PPP2R2A, EIF2AK1, CPSF6, CBX3, CDC73
